Perturbed factor: RUNX1 (DataSet_01_344)
Species: Homo sapiens
Database: KnockTF
Method: differential expression after knockdown or knockout of a transcription factor or cofactor; direction is not given

Most changed genes, in the source's order (500):
SMIM14, MIR3147, RACGAP1, PTX4, MIR4279, SNORD11B, ZNF701, SLCO4C1, SNORD72, MIR3908, ITGAX, ICAM3, MIR29C, SAMD9L, MIR15B, MIRLET7A1, CD84, HUNK, TUBG2, SERPINF1, SORL1, ACTA1, CD38, FBP1, FAM106A,
MIR3162, CLEC10A, MSMB, GPT2, DUSP4, SLC49A4, GCH1, SNAR-F, ZNF587, ALDH1L2, SNORD1B, CGB1, SYT4, ARHGAP21, CES1, S1PR5, CHRNA5, SLPI, MIR933, DCT, TDRD7, MANSC1, LOC146481, TYRO3P, ABO,
DAPP1, ME1, RRN3P1, LAT, MCOLN2, PHGDH, FBXO32, ACSM2A, LRRC25, TMT1A, CCNE2, MIR3170, H2BC17, CXCR3, ESPNP, RAD54B, ZNF468, MIR657, MIR16-2, FCER1A, H3C2, SELENOM, ZNF157, F13A1, SRD5A1P1,
CELF5, MIR654, TFDP1, STX19, GIPR, ZCWPW1, MIR4298, IL20RB, AOAH, ZNF528, BRD7P3, OLFML2A, TARM1, PTRH1, LOC641367, LOC541473, MIR3926-2, HLA-DRA, C19orf38, SNAR-D, USP18, SLC38A1, CDNF, TGM6, SLC25A41,
GNG7, SNORD93, KIT, LOC283033, MS4A14, FBXO43, FGF17, ADIRF, GDAP1, SNORD1A, FFAR3, GGH, MIR454, MIR548K, SLCO4A1, SNAR-B1, LOC440461, KIF24, CRISPLD2, KIR2DL3, MIR3691, CABLES1, CDC42EP5, H2AC1, CDC6,
RPIA, SPATA31J1, IL40, H6PD, TMEM115, MATN3, CLSPN, GPR32, HTRA1, OXER1, PRAM1, GPC3, MIR218-1, IGFBPL1, LINC02210, CACNG8, CHEK1, LOC642846, NBPF4, NHSL2, RBKS, CD164L2, NRBP2, OR52W1, BCL6,
JPH2, BCRP3, CCL2, CYP2B7P, LRRC14B, E2F7, ACP3, NNAT, HTR1D, CDKN2C, SLC16A6, MIR3160-2, OR51F1, THAP10, CYS1, APLP2, CIMAP1B, LOC442028, ANKRD44, MSGN1, FAM156A, ZNF382, TGFBI, ATP2B3, FOXM1,
DKFZP586I1420, BCL7A, ACSM3, RCSD1, ZNF792, PID1, SCG3, MIR4269, OR2T2, ATOH1, DTD2, MIR3138, ARL6, CENPK, MIR744, ZNF704, SGK2, DHRS13, GASK1B, NUAK1, TIGIT, SLC43A2, H2AC4, PHOX2B, RGL1,
DGKK, NKIRAS1, CHRNA9, TECTA, ST8SIA4, SPCS2, LOC253039, MIR3922, H2AC17, UNG, DNM3, PITX3, E2F1, RSPH10B2, CCL1, GPR149, KIAA1614, BSN, LOC440700, MIR595, LOC340017, TLCD3B, GMNN, SLC35D2, GSTA1,
LOC100127983, LOC338739, MIR149, TSPAN13, DYNLT5, H3C8, WASF1, ARTN, ABTB2, LAPTM4B, DPH3P1, PLD4, ZNF320, MIR548Y, SHLD2P3, STOX2, OR4D11, SLC6A12, MIR1284, GSTA4, CKB, CATSPER2P1, SAT2, MIR520A, GGTLC1,
SNORA16B, LOC100127888, CST7, KHK, PSAP, ANGPTL4, HYAL1, TNF, FADS1, FCGR3B, LOC389033, SDC4, DEGS2, CENPM, CSHL1, NEMP2, MIR548A2, ANGPTL6, FAM133B, CATSPER2, LOC100505478, CLIP3, GRIP1, SNORD18B, MS4A4A,
MIR140, HS3ST6, SNORD111B, TRIML1, LOC100132273, B3GLCT, GNG12, CBS, DNAJC4, PM20D2, CCDC88B, CLEC5A, WWC2, KCNG4, LOC154761, NCALD, SNAR-E, COX6A2, DSCC1, WT1, PAK6-AS1, HTR1F, SLC27A2, ZNF582, ENO3,
HSD17B7P2, CDCA7L, TBC1D8, LIMA1, LOXL2, RAX, HAPLN2, FBXO8, VAX1, KIF18B, CSTA, SWAP70, TUFT1, SLC22A20P, NEDD1, CALHM5, CIBAR1, BECN1, MT1DP, GINS2, FEN1, AACSP1, LGALS14, PRRT4, SESN3,
SRSF10, CCDC138, DPY19L1P1, CCDC28A, MEIS2, CHST13, CDKN3, PRKD3, CCNE1, SPC25, SYN3, PHLDA1, MPZL2, CELA3A, MIRLET7G, WDR76, GCNA, MIR3151, CYP4A11, GINS1, SGK3, MIR1276, UHRF1, NACA4P, PRKCQ,
PCDH9, LOC439949, CCNA1, DENND11, LOC145845, MIR545, ANAPC11, H2AX, CENPU, LILRA5, NDFIP1, BRIP1, JAG1, SLC4A9, PADI6, LOC100499467, GALR2, CDC7, ABI2, HTR6, ACSL1, GPCPD1, CENPL, ABCC6P1, DOCK1,
CABLES2, CYP11B1, FANK1, MIA2, FZD9, EGR1, SMIM24, PACRG, LOC285629, CYP2D7, HOXA11, DNAAF19, GLI2, MST1P2, GATA2, MKI67, HHEX, MIR1226, POTED, SLC16A1, CDCP2, APOL1, MND1, TMEM86A, BPI,
PGPEP1L, ACSM4, SLC7A14, PYDC1, ETV4, DGCR8, CCL23, AQP3, TYMSOS, ACVR2B, ERLIN2, DCAF4L2, H3-5, GINS4, AQP7, SNORA38B, CYP2A7, ZBTB46, SNAPC2, OR7A17, ZNF680, OIT3, SP4, FAM111B, GYG2,
HMOX1, CYP4F24P, APBB3, PTGFRN, H2BC8, CARNMT1, MXD4, ACY3, ANKEF1, CLDN4, SGSM1, GH1, MAGED1, RAPGEF2, APOL4, SEMA6B, PDLIM5, FXYD3, DGCR5, PDE9A, SLC44A4, IRAK1BP1, MIR642A, CIMIP5, SYTL5,
IGFL1, MALL, N4BP3, H2AC15, MIR320E, RAP2A, CYP2W1, KLC2, PTPN21, KCNA5, NCF2, CT47B1, CD59, CXCR2, NEUROD2, LBX1, INPP1, HTR1B, KIF18A, NAGK, PIM1, SPMIP2, KCNMA1, HS3ST4, OTUD7B,
TPCN1, TBX1, STOX1, COL4A4, POLA1, DYRK1B, TRIM2, ZSCAN16, SLC15A4, E2F8, OIP5, PAK3, SNORD126, SNAR-G2, ZNF837, SPDYE5, PEAK3, PGPEP1, PRDM1, MIR4255, MIR218-2, WWC1, MIR372, MS4A7, ADAMTSL2
